Organism: Homo sapiens
Source: Enrichr library LINCS L1000 Chem Pert Consensus Sigs
Set type: genes differentially expressed after treatment with a drug or compound
Resource: https://maayanlab.cloud/sigcom-lincs/#/Download

Up-regulated or higher (248):
SNRPG, MEF2C, PXMP2, CEACAM6, DNAJB1, PEBP1, SCML1, HELLS, OPHN1, JAG1, TAF1D, TOR1A, SORL1, DEFB1, AREG, BRCA1, MT1H, NDUFB2, COX7C, DLK1, NAB1, CXCL12, FBXO11, KRT23, NUP93,
HAL, RCAN1, LSM1, ENY2, BCHE, SERPINA1, ST6GALNAC2, POLR2H, NAT1, G0S2, TUBB2A, ASCL1, SEMA3A, EIF5A, AKAP1, LYPLA1, STEAP1, PGAM1, HILPDA, NDUFB11, SFXN1, MUC5B, CTSH, NFATC3, GALNT6,
ANO1, MT2A, TIMM9, FGFR3, CLEC11A, ATP5MC3, MYO1B, FABP5, IGF1, CDC25A, BCAT1, CLIC5, DPYSL2, LHFPL6, AOC1, CRIP1, CDKN1B, COL3A1, RPS26, EIF2S3, MRPL18, IFI27, GAD1, LIPT1, ESR1,
SORBS3, NUTF2, CASP2, PTGDS, CKS2, HNRNPL, HSPD1, SPARCL1, RRS1, OGN, SSR3, FDX1, FAM111A, NXT1, LPP, GINS1, TSPAN8, CEACAM5, TMEM176B, BARD1, CYP26B1, TMT1A, PURA, STAB1, DAAM1,
FAM162A, UQCR11, E2F2, LDB2, GAS7, KHDRBS3, CST7, PPIF, CAV2, COX7B, MRPL48, C7, TKTL1, FAM107A, TOX, ANK2, SERPINA5, MID1, ADD3, IGFBP2, BPHL, TRAPPC2L, ENPP4, PPA1, SPP1,
ADH5, ARL6IP1, MRPL57, CDKN3, EZR, ID3, SCD5, ATP5MC1, SCGB1D2, S100B, L1TD1, CRYBG1, UGCG, NRN1, BANK1, NDUFB5, LSM5, TFRC, FAM169A, B4GALT6, UPP1, PLP1, CH25H, HBB, CCN2,
BGN, COL5A2, TFF3, CAST, SCGB2A2, CYTL1, HTRA1, IGFBP4, ACTA2, CHEK2, GPM6B, RPL36, GSTP1, COLEC11, PRPS2, TACSTD2, TCTN2, ACOT7, ALDH5A1, CXCL8, UBE2C, RPS27L, ADIRF, POLR3G, RBM47,
NDUFB1, MT1HL1, ERAP1, CALB1, SELENOP, TIMM10, GINS2, CEBPA, CST3, PSMA7, FGFR1, PCOLCE2, FXYD6, GPX2, FERMT1, S100P, FGFR4, EAF2, APBB2, DCTPP1, TMEM176A, SLC26A2, AHCY, HS3ST1, ADRB2,
ECM2, PIPOX, AP3S1, NDUFAB1, CKLF, RAP2A, PCTP, DUSP6, FRZB, RHOB, COX5B, SMYD2, SHCBP1, TMEM100, ADGRG2, SLIRP, SERINC5, EIF1AY, TIMM8B, NOLC1, CXCL14, CEACAM1, PAH, ASRGL1, CTTN,
SEPHS1, MPO, BBX, ITM2C, PLPBP, ZNF721, CTSV, AK4, STAR, TFDP1, MARCKS, MGP, TAGLN, ZBTB10, EIF4EBP1, RAB11FIP1, MRPS16, PLK1, PHLDA1, RGCC, APOO, SMS, EPHA3

Down-regulated or lower (244):
FAM8A1 COLEC12 MCTP1 CHKB INHBA PTPRM DCAF6 CLDN4 BSG STAP2 EMC3 CXCL11 GABARAPL1 ODAM HMOX1 SGMS1 SI CPB1 SEC24D LAMA4 MN1 KANK1 SH3BGRL3 STK26 MEIS2
DVL1 FCER1A LSS SIK3 SLC9D1 AHNAK2 NXN PEA15 EEF1A2 ARNT2 CDR2L TRAPPC3 CHST2 TAL1 FAM114A1 TRIP4 IGFBP6 GTF2IRD1 UBE3B MAP3K5 GABRE HACD1 KYNU PSME4 PAFAH1B1
GIMAP6 SYNC PON3 CST6 GAL PHACTR2 MICAL2 TIMM22 GADD45A GMPR PDZK1IP1 DPYD LPIN1 TXNRD1 GATA2 UBE3C MCTP2 P4HTM LIPF PSIP1 RNF11 B4GALT3 SERPINI1 CHI3L1 KDELR1
STAM RAD21 NELL2 TSPO NADK TRIB3 CKB SPART HIRA MACF1 CCDC92 SLC1A3 REEP1 UBB INPP5A SERINC1 FHL1 NUPR1 OGFOD3 RTN1 SVIL PRKCA TGFBI ADI1 SOD2
CITED2 SMARCA2 PRSS8 QSOX1 AKR1B1 KCTD5 TMEM158 SCG5 PXN TLR4 ATP2B1 IFITM3 TFF1 PGRMC2 RIOK3 NR3C1 GPER1 FKBP4 PPOX IRF9 TLE4 CASP10 MLF2 NCSTN IFI44L
NVL TES COL9A2 PPL TMEM43 MYO6 PIEZO1 MAP7 CD55 NAPA SCFD1 CYBRD1 TPD52L1 YBX3 CYP1B1 ATP9A GALC C1RL TMOD1 CD36 ACSL1 AGAP1 FSD1 LY6E EXT1
NDRG4 PBXIP1 KDELR3 CREG1 OXA1L FAM117A CXCL10 KRT7 SMAD7 CALML5 ADAMTS1 DGCR2 RERE PAX6 USP3 TAGLN2 LTBR DNASE2 SPAG6 SLC7A5 AK1 DHX32 GCG FXYD5 ARPP19
PDGFRL HDC DSP YME1L1 RTN2 PPP1R13B MOCOS KCNN4 REG1A IRS2 MLF1 PDLIM4 SOX11 HMGCS1 FADS2 GNAS GPNMB PTP4A2 PCGF2 ATP8A1 CCDC86 MYO1E MB KLHDC10 ORAI3
TIMP1 PGC CDC34 LDOC1 ADAMDEC1 TFPI2 PIGB CTSS ABCC5 POLG2 HNRNPA0 CSGALNACT1 CD44 UROD SST RAB7A SQLE ABL1 ABHD4 PMP22 ZNF146 LTF DUOX2 HLA-B REG3A
G6PD NID2 VNN1 SRC GSDME TGM2 PFKM LIMCH1 DROSHA KCNS3 RBPMS MLLT3 DUSP1 DEGS1 NID1 DAPK1 GPR88 PGGHG KLHL21

Set: Labetalol
